Organism: Homo sapiens
Source: Harmonizome dataset CMAP Signatures of Differentially Expressed Genes for Small Molecules
Set type: small molecule perturbation
Association: gene-small molecule associations by differential expression of gene following small molecule perturbation
Measurement: gene expression by microarray

Increased expression (99):
- KLHDC8A (kelch domain containing 8A)
- MED16 (mediator complex subunit 16)
- NRAP (nebulin related anchoring protein)
- MX1 (MX dynamin like GTPase 1)
- CRHR2 (corticotropin releasing hormone receptor 2)
- EGR3 (early growth response 3)
- IFIT1 (interferon induced protein with tetratricopeptide repeats 1)
- MTMR7 (myotubularin related protein 7)
- CTNS (cystinosin, lysosomal cystine transporter)
- PGR (progesterone receptor)
- HECW1 (HECT, C2 and WW domain containing E3 ubiquitin protein ligase 1)
- ITGB3 (integrin subunit beta 3)
- QTMAN (queuosine-tRNA mannosyltransferase)
- DYRK1A (dual specificity tyrosine phosphorylation regulated kinase 1A)
- LLPH (LLP homolog, long-term synaptic facilitation factor)
- SH2D3A (SH2 domain containing 3A)
- CYP2C9 (cytochrome P450 family 2 subfamily C member 9)
- NOP16 (NOP16 nucleolar protein)
- ISG20L2 (interferon stimulated exonuclease gene 20 like 2)
- GRPR (gastrin releasing peptide receptor)
- SOCS3 (suppressor of cytokine signaling 3)
- ACKR5 (atypical chemokine receptor 5)
- CCL27 (C-C motif chemokine ligand 27)
- IFT27 (intraflagellar transport 27)
- CD79B (CD79b molecule)
- EPM2A (EPM2A glucan phosphatase, laforin)
- SDC3 (syndecan 3)
- ELMO1 (engulfment and cell motility 1)
- DEF6 (DEF6 guanine nucleotide exchange factor)
- ZFP64 (ZFP64 zinc finger protein)
- AKT2 (AKT serine/threonine kinase 2)
- PTGES (prostaglandin E synthase)
- CNMD (chondromodulin)
- ATG10 (autophagy related 10)
- RPS4Y1 (ribosomal protein S4 Y-linked 1)
- AMACR (alpha-methylacyl-CoA racemase)
- KDR (kinase insert domain receptor)
- KCNMB1 (potassium calcium-activated channel subfamily M regulatory beta subunit 1)
- RAB3GAP2 (RAB3 GTPase activating non-catalytic protein subunit 2)
- HHLA1 (HHLA1 neighbor of OC90)
- WAPL (WAPL cohesin release factor)
- NHERF2 (NHERF family PDZ scaffold protein 2)
- NR2E3 (nuclear receptor subfamily 2 group E member 3)
- SPAG8 (sperm associated antigen 8)
- RECQL5 (RecQ like helicase 5)
- ZNF234 (zinc finger protein 234)
- OASL (2'-5'-oligoadenylate synthetase like)
- HES2 (hes family bHLH transcription factor 2)
- SNCAIP (synuclein alpha interacting protein)
- VN1R1 (vomeronasal 1 receptor 1)
- N4BP2L2-IT2 (N4BPL2 intronic transcript 2)
- UPK3B (uroplakin 3B)
- DMP1 (dentin matrix acidic phosphoprotein 1)
- CYP4B1 (cytochrome P450 family 4 subfamily B member 1)
- KRT2 (keratin 2)
- SPTBN1 (spectrin beta, non-erythrocytic 1)
- TAAR5 (trace amine associated receptor 5)
- GPATCH4 (G-patch domain containing 4 (gene/pseudogene))
- EZR (ezrin)
- CASP2 (caspase 2)
- FAM174B (family with sequence similarity 174 member B)
- OXCT2 (3-oxoacid CoA-transferase 2)
- ZNF37BP (zinc finger protein 37B, pseudogene)
- ARTN (artemin)
- GRK2 (G protein-coupled receptor kinase 2)
- ZNF343 (zinc finger protein 343)
- PTAFR (platelet activating factor receptor)
- HPCAL4 (hippocalcin like 4)
- CTIF (cap binding complex dependent translation initiation factor)
- FOXG1 (forkhead box G1)
- SP100 (SP100 nuclear body protein)
- HABP2 (hyaluronan binding protein 2)
- RAPGEFL1 (Rap guanine nucleotide exchange factor like 1)
- SLC1A4 (solute carrier family 1 member 4)
- CASP10 (caspase 10)
- SLC5A5 (solute carrier family 5 member 5)
- COL1A1 (collagen type I alpha 1 chain)
- KRT15 (keratin 15)
- ARID3B (AT-rich interaction domain 3B)
- CHRNA3 (cholinergic receptor nicotinic alpha 3 subunit)
- LRRC37BP1 (leucine rich repeat containing 37B pseudogene 1)
- RAB3B (RAB3B, member RAS oncogene family)
- NOX3 (NADPH oxidase 3)
- IL11 (interleukin 11)
- TRANK1 (tetratricopeptide repeat and ankyrin repeat containing 1)
- WDR55 (WD repeat domain 55)
- FAT4 (FAT atypical cadherin 4)
- CRYGC (crystallin gamma C)
- KRT31 (keratin 31)
- TBXT (T-box transcription factor T)
- TBKBP1 (TBK1 binding protein 1)
- GPC1 (glypican 1)
- RAB40C (RAB40C, member RAS oncogene family)
- DCSTAMP (dendrocyte expressed seven transmembrane protein)
- RGS12 (regulator of G protein signaling 12)
- C3 (complement C3)
- MAFF (MAF bZIP transcription factor F)
- IFNA10 (interferon alpha 10)
- INO80D (INO80 complex subunit D)

Decreased expression (97):
- DPY19L1P1 (DPY19L1 pseudogene 1)
- H2AC18 (H2A clustered histone 18)
- CORT (cortistatin)
- THBS3 (thrombospondin 3)
- FPGT (fucose-1-phosphate guanylyltransferase)
- TMEM62 (transmembrane protein 62)
- RAB3IL1 (RAB3A interacting protein like 1)
- TBC1D31 (TBC1 domain family member 31)
- MICOS10P1 (MICOS10 pseudogene 1)
- PCF11 (PCF11 cleavage and polyadenylation factor subunit)
- GTF2A1 (general transcription factor IIA subunit 1)
- TMEM53 (transmembrane protein 53)
- PDIA3 (protein disulfide isomerase family A member 3)
- ID3 (inhibitor of DNA binding 3)
- UNKL (unk like zinc finger)
- LGALS3 (galectin 3)
- ALPK1 (alpha kinase 1)
- VASH2 (vasohibin 2)
- RAB3D (RAB3D, member RAS oncogene family)
- PLEKHS1 (pleckstrin homology domain containing S1)
- DDX6 (DEAD-box helicase 6)
- TULP4 (TUB like protein 4)
- H2BC11 (H2B clustered histone 11)
- SLPI (secretory leukocyte peptidase inhibitor)
- ZNF750 (zinc finger protein 750)
- INPP5F (inositol polyphosphate-5-phosphatase F)
- ZNF329 (zinc finger protein 329)
- GLI3 (GLI family zinc finger 3)
- GABRB2 (gamma-aminobutyric acid type A receptor subunit beta2)
- ZBTB48 (zinc finger and BTB domain containing 48)
- ZNF571 (zinc finger protein 571)
- KLF2 (KLF transcription factor 2)
- MRPL44 (mitochondrial ribosomal protein L44)
- VIPR1 (vasoactive intestinal peptide receptor 1)
- PLEKHA6 (pleckstrin homology domain containing A6)
- ZNF302 (zinc finger protein 302)
- PGS1 (phosphatidylglycerophosphate synthase 1)
- PLA2G4C (phospholipase A2 group IVC)
- CAPG (capping actin protein, gelsolin like)
- RALGPS2 (Ral GEF with PH domain and SH3 binding motif 2)
- SPINK5 (serine peptidase inhibitor Kazal type 5)
- SENP7 (SUMO specific peptidase 7)
- POMT2 (protein O-mannosyltransferase 2)
- LYPLA2P1 (LYPLA2 pseudogene 1)
- DGKD (diacylglycerol kinase delta)
- RARS1 (arginyl-tRNA synthetase 1)
- BTF3P12 (basic transcription factor 3 pseudogene 12)
- STAG3L1 (STAG3 cohesin complex component like 1 (pseudogene))
- ZNF250 (zinc finger protein 250)
- CNNM1 (cyclin and CBS domain divalent metal cation transport mediator 1)
- TMEM268 (transmembrane protein 268)
- TAB1 (TGF-beta activated kinase 1 (MAP3K7) binding protein 1)
- THEM6 (thioesterase superfamily member 6)
- ZNF652 (zinc finger protein 652)
- CYB5R1 (cytochrome b5 reductase 1)
- MELK (maternal embryonic leucine zipper kinase)
- NKRF (NFKB repressing factor)
- RPA2 (replication protein A2)
- ZNF862 (zinc finger protein 862)
- CCDC9 (coiled-coil domain containing 9)
- FFAR2 (free fatty acid receptor 2)
- LOC730101 (uncharacterized LOC730101)
- CEMIP2 (cell migration inducing hyaluronidase 2)
- CPSF7 (cleavage and polyadenylation specific factor 7)
- SLC31A2 (solute carrier family 31 member 2)
- RIC8B (RIC8 guanine nucleotide exchange factor B)
- ITPKB (inositol-trisphosphate 3-kinase B)
- GUSBP3 (GUSB pseudogene 3)
- PLEKHM2 (pleckstrin homology and RUN domain containing M2)
- SLIT2 (slit guidance ligand 2)
- IDI2-AS1 (IDI2 antisense RNA 1)
- TARP (TCR gamma alternate reading frame protein)
- ALDH1A3 (aldehyde dehydrogenase 1 family member A3)
- SOX12 (SRY-box transcription factor 12)
- ZNF804A (zinc finger protein 804A)
- PARD6A (par-6 family cell polarity regulator alpha)
- LINC00597 (long independently transcribed non-coding RNA 597)
- CAMK4 (calcium/calmodulin dependent protein kinase IV)
- ATP8B2 (ATPase phospholipid transporting 8B2)
- CAMK1 (calcium/calmodulin dependent protein kinase I)
- BPGM (bisphosphoglycerate mutase)
- TRPM4 (transient receptor potential cation channel subfamily M member 4)
- CLUHP3 (CLUH pseudogene 3)
- FBXL12 (F-box and leucine rich repeat protein 12)
- TGFB1I1 (transforming growth factor beta 1 induced transcript 1)
- KCNMB3 (potassium calcium-activated channel subfamily M regulatory beta subunit 3)
- UTP20 (UTP20 small subunit processome component)
- PTPN14 (protein tyrosine phosphatase non-receptor type 14)
- H2BC4 (H2B clustered histone 4)
- WASHC3 (WASH complex subunit 3)
- PTPRE (protein tyrosine phosphatase receptor type E)
- IFI27 (interferon alpha inducible protein 27)
- EPHA2 (EPH receptor A2)
- CYP1A1 (cytochrome P450 family 1 subfamily A member 1)
- NIPAL2 (NIPA like domain containing 2)
- UBXN6 (UBX domain protein 6)
- LZTS3 (leucine zipper tumor suppressor family member 3)

Gene set: butyl hydroxybenzoate-5245
